Organism: Homo sapiens
Source: Enrichr library L1000 Kinase and GPCR Perturbations
Set type: genes differentially expressed after knockdown, knockout, mutation or overexpression of the named gene
Resource: https://clue.io/

Up-regulated or higher (300):
GGH SMAD2 RPS10 MCTP2 BEGAIN NR0B2 MEPCE HUNK CTNNA1 CRYZ OTOF KRTAP1-3 RMND5B HMBS MYBPC3 GJB1 LOC100505870 PRKAG2 GRIN1 TXNL4A UTP14A KSR1 LRP1 ECE1 IKZF2
MAP3K19 VWA7 STAG3L4 CCDC71 CCPG1 CRKL HGH1 ZBTB22 PER1 DNAJB4 CLCN2 FAM114A2 TMPRSS4 MAN2A2 PRY TBC1D30 DLK2 CTDSPL C1orf35 RIOK3 MRPL2 HK3 BNIP3 VWA8 EFNA3
FLJ11710 UROD TMED1 ZNF324B PPP5C PPP1R10 IGLV4-60 DIP2A PIK3R3 SLC16A6 LOC100507009 PIGO MORN1 LINC02249 QPCTL RPS16 ARHGEF2 RAD23B TMSB4Y EFR3B ASCL3 RNF13 FUS PRDM14 TMEM212
GTPBP2 PSMD5 IL15 ATP12A KIAA0485 OXCT2 CPVL GLRX3 DCAF1 BCAT1 LGALS14 LYPLA1 RER1 PDE1B PMM1 TOP3A CA1 KMT2D MRPS18B LAMC3 CEP41 HNRNPA3 CUEDC1 MAP3K10 ELL2
MDN1 SLCO5A1 PDK2 RPL7 MIER2 APOOL AKR7A3 CRYL1 TRMT9B MTMR3 PPARD CCDC88C FLJ42627 ZFHX2 QTRT1 IFI44L EIF4H TIMM44 ANGEL1 UNC93A PDHX RMI1 NT5M DRD2 SMAD5
ZNF335 ARPP21 PTMS APOL3 SCN1A ITGA3 BZW2 LOC100507619 ULK1 PNMA3 MARCHF5 SPART AMBN SDHAF1 TRDV3 NSUN5P1 HTR1A STX11 DKFZP434A062 GJB5 APIP SYT12 EFNB1 SEMA3F HR44
PDE4A FASTKD5 MGAT5 RSPH6A GHRH KRT76 ZNF226 VAC14 TMEM123 TAFAZZIN OXT HSP90B1 RACK1 NOTCH1 ZFAND1 SLC4A5 AATF GLE1 AK5 POU2F1 DCTN2 MRPS11 TMEM63A KIAA0319L RNF103
HOXD11 RPL14 WDR74 NDUFA5 GRP TK2 NDST3 ABHD6 UMOD TBCE UGGT1 ESRRA GARRE1 GLRA2 CYP11A1 SOCS7 RBM12B-AS1 SLCO2B1 CC2D2B ABCD1 LIPC CEBPE NUP205 S100A4 BLVRA
IBTK TMEM187 SLC35C1 ZNF692 HOXD10 SEMA7A UNC119B VSTM4 EIF2B5 SLC25A14 CLEC4M GABRB2 MRPS10 GJC2 SAXO6 STATH TAF7 RABGGTB VAV3 MISP SPAG6 DNTTIP2 IARS2 GABRQ DNAJC6
KXD1 CD209 VAMP4 TACR2 NOL8 PROP1 SPRR1B SLC1A4 RPL8 NUP210 KLHL4 MCOLN1 PLEKHA8P1 KCNJ5 CADM3 SUGP2 ZNF280B GPR173 ELK1 RPL17 KCNK15 WIPF2 LUZP4 FAAP100 FN3K
GATA1 CCDC25 SAP18 RPS7 PFKFB1 ACBD4 MATN4 ARHGAP5 CRYBA4 TREM2 LZTS1 HDAC11 CYSLTR2 BAIAP2 BBS10 MYO9B NOS1 PRDM10 VPS13B FOXN3-AS2 EPS15L1 IRF5 APBA1 ADAMTS13 WSCD2
PDPK1 CLCN4 FAM120C NCR1 MASP2 DPF1 MUC1 PKNOX2 GPC1 ZBED8 AMOT LLGL2 TSC22D3 APOE BRF2 ST8SIA3 ATP6V1B1 CTAGE9 CCDC40 CLUL1 LOC100506469 METTL2B PAPPA2 PRRG3 RPS4X

Down-regulated or lower (300):
XPA, TWF2, EMX1, GPR68, NOC2L, MYO10, KATNB1, ATXN2L, PCDHGA3, FOXH1, SLC25A31, CHUK, KCND1, XPNPEP1, SIPA1, H3C7, ZBTB48, EIF4EBP2, GPR45, GPR65, GLP1R, FGF5, RNF40, HACD3, CLN5,
CALCR, BMP2K, PTPN14, HCFC1, SAMHD1, POLG2, LZTR1, PRLH, SCAF4, FOXE1, SYDE1, MGAT4B, KLRA1P, PTGER4, HTR7, IRF4, FANCA, ITGB4, PAGE1, IRGC, RPL32, CA5BP1, NPY2R, EXOG, OR3A2,
CPA1, CYP2C19, RIF1, P3H4, KIR2DS2, CARMIL1, NDUFAF5, PRRC2C, ART3, ATP2B3, SPHK2, KRT8, TTC23, YTHDF3, ELL, ATG4B, NDUFB1, NAT8B, SNX29, TSSC4, ABCF3, BAZ2B, CDK3, USB1, TFR2,
TRPC3, NFKB1, GRB10, EDC4, POLDIP2, PACC1, HOXD3, DDA1, NRAP, LTBR, TOP3B, PTPN1, SPRING1, ADGRD2, FTCD, LGALS13, MED16, PRMT2, GLT8D2, RPS27, FNTA, AKAP4, KRT3, MLN, CPT2,
MAGED1, PPY2P, BOP1, DOCK5, TEDAR, POLRMT, PI4KB, OR7E156P, YJU2, PPFIA4, PPP4R4, PCDHA2, FGFR1, ERF, ANKRD53, ADORA1, PRKACA, MSRB2, POU6F2, NAA15, NIN, SP140L, GPSM3, OR5I1, NMUR1,
STEEP1, DCLK2, DENND3, KIR2DS5, TRBV10-2, SULT4A1, ATXN3L, ODC1, PLEKHA2, TMEM151B, PBOV1, FBXL8, ZNF235, RBPJL, MTHFR, ADARB2, NFKB2, BCL7C, LDHAL6B, THRAP3, CCDC121, OGG1, SOX1, AKAP10, NDUFS7,
COPS7B, HDAC4, GRIN2A, TRIM26, TRPA1, LRP1B, CACNG4, H2BC11, CALR, OSGIN2, STX17, RPLP0, ALDH7A1, VIP, CDK10, RCVRN, KIAA1661, CRYGB, TUBA8, RUFY2, FAM114A1, IL1RAPL1, TMCO1, LYPLA2P1, UBR4,
FAM13C, ATXN3, ANO2, BRD9, CPLANE1, LINC00837, HMGA2, MRPS15, EIF2B1, NDUFA9, ZFP64, TRIM48, MYO7B, GALT, PDE6A, PTGDR, SAFB, RTEL1, WNT8B, GNG13, ITGA5, NCDN, F12, SLC26A3, COPG1,
PAFAH1B1, LPCAT3, DVL3, NCKIPSD, H1-1, GNRH1, LIMS2, TGIF2, APEX2, HOXD9, APOBEC2, CLSPN, RPL23A, AKR7A2, TP53AIP1, MSL2, FGF23, SNTA1, ZNF384, NRG1, HABP4, THAP11, LPA, JAK3, WWC3,
ARF3, UTS2, PAX3, ICMT, GNAT1, KIR3DL1, SLC12A1, TADA3, ZNF282, GIGYF2, DPF2, ARMC7, PTBP3, CNGB1, MAGEC3, SPAM1, IZUMO4, PGGT1B, FAM90A1, NFKBIA, JPH3, PAOX, LOC100130354, TES, STYK1,
FOXB1, NOP14-AS1, LOC100130331, LOC100507397, PRR7, PROZ, MOBP, FOXD2, NPDC1, ANKRD34C, LRRC41, DES, ZNF557, MTMR8, TNP2, GPR135, HAPLN2, VENTX, MAGEA11, GPR87, ITGB1BP1, PIAS4, PKM, RBM5, RANBP3,
VRK3, RFXAP, ETV2, SOX14, AP1S1, LRRC14, GRAP2, PLEKHM1, SNTB2, IVD, ASIC2, RNF220, MBL1P, MMP27, OSBPL7, SBSPON, FEM1B, EEF1G, CDH18, IFNA16, FAM131B, NUP93, CBX2, DDX4, UROS

Gene list: GPR150 knockdown 96h MCF7
